CPC009 A549 6H-BRD-K38625260-10.0
Homo sapiens, Enrichr library LINCS L1000 Chem Pert

Set type: genes differentially expressed after treatment with a drug or compound
Resource: https://clue.io/

Up-regulated or higher (40):
GNL3L, CNOT4, UBQLN2, AICDA, APOE, L1CAM, BHLHE40, DNAH3, HNRNPH2, BABAM2, CCHCR1, FAM163A, REX1BD, RAB11B, BIN3, LOXL1, DCTD, ADCY9, C1orf54, DDIT4, ARL4A, GULP1, GDF10, ARFIP1, CLASP2,
ENC1, STXBP1, ILK, KCNK1, ANGEL2, SEC22B, CD40, PPT1, CASP6, STEAP1B, CEP83, ELOVL6, ISL1, ELAVL2, DDB2

Down-regulated or lower (40):
- AAK1 (AP2 associated kinase 1)
- ABI2 (abl interactor 2)
- ALDH18A1 (aldehyde dehydrogenase 18 family member A1)
- APMAP (adipocyte plasma membrane associated protein)
- ATP6V0A1 (ATPase H+ transporting V0 subunit a1)
- CACNA1I (calcium voltage-gated channel subunit alpha1 I)
- CDC14B (cell division cycle 14B)
- CDC42EP4 (CDC42 effector protein 4)
- CHP2 (calcineurin like EF-hand protein 2)
- CHRNA5 (cholinergic receptor nicotinic alpha 5 subunit)
- CLK4 (CDC like kinase 4)
- COL4A3 (collagen type IV alpha 3 chain)
- CUL9 (cullin 9)
- DKC1 (dyskerin pseudouridine synthase 1)
- DMWD (DM1 locus, WD repeat containing)
- DNTTIP2 (deoxynucleotidyltransferase terminal interacting protein 2)
- DPF2 (double PHD fingers 2)
- DTX2 (deltex E3 ubiquitin ligase 2)
- DYNC1LI2 (dynein cytoplasmic 1 light intermediate chain 2)
- ENSA (endosulfine alpha)
- FLJ42627 (uncharacterized LOC645644)
- HLA-DRA (major histocompatibility complex, class II, DR alpha)
- IL27RA (interleukin 27 receptor subunit alpha)
- KCND3 (potassium voltage-gated channel subfamily D member 3)
- KYAT3 (kynurenine aminotransferase 3)
- NFKBIE (NFKB inhibitor epsilon)
- NPEPL1 (aminopeptidase like 1)
- NRAS (NRAS proto-oncogene, GTPase)
- OGFOD2 (2-oxoglutarate and iron dependent oxygenase domain containing 2)
- PDK3 (pyruvate dehydrogenase kinase 3)
- PGGHG (protein-glucosylgalactosylhydroxylysine glucosidase)
- PKLR (pyruvate kinase L/R)
- REEP4 (receptor accessory protein 4)
- RPA1 (replication protein A1)
- SMNDC1 (survival motor neuron domain containing 1)
- SNHG20 (small nucleolar RNA host gene 20)
- TADA3 (transcriptional adaptor 3)
- TMEM230 (transmembrane protein 230)
- URI1 (URI1 prefoldin like chaperone)
- XBP1 (X-box binding protein 1)
